# CRCGN014_HEPG2_3H:A06

Organism: Homo sapiens
Source: Harmonizome dataset Carcinogenome Chemical Perturbation Carcinogenicity Signatures
Set type: small molecule perturbation
Association: gene-small molecule perturbation associations by differential expression of gene following small molecule perturbation
Measurement: gene expression by L1000 assay

picloram, technical grade 41.0 um perturbation at 3 h in HEPG2 (Carcinogenome)

Increased expression (58):
CLPX, ANO1, PMM2, ADGRE5, COG4, CXCL2, PNKP, MLLT11, NT5DC2, MKNK1, MAP7, CCDC86, VGLL4, SFTPB, ADRB2, SYNGR3, ABCC5, NENF, TXNL4B, FIS1, DCUN1D4, CDK6, RPL39L, PRKCH, ABHD4,
BNIP3, FIRRM, PPIC, ICAM4, NUP133, RFX7, FKRP, GPR37, NIT1, SLC25A31, DMTF1, CCNF, SLC12A6, GNAI1, GABRR1, CPSF4, SLC38A10, ANKRD7, SCYL3, LRFN3, CD40, FAM193A, MCOLN1, CFHR5, STXBP1,
VGLL3, MCF2L2, MS4A5, MEN1, SPO11, MMP27, EGF, BUB1B

Decreased expression (35):
- LDHD (lactate dehydrogenase D)
- ST6GALNAC2 (ST6 N-acetylgalactosaminide alpha-2,6-sialyltransferase 2)
- CD320 (CD320 molecule)
- HAT1 (histone acetyltransferase 1)
- CNDP2 (carnosine dipeptidase 2)
- IARS2 (isoleucyl-tRNA synthetase 2, mitochondrial)
- SCAND1 (SCAN domain containing 1)
- TM9SF2 (transmembrane 9 superfamily member 2)
- OXA1L (OXA1L mitochondrial inner membrane insertase)
- IDH1 (isocitrate dehydrogenase (NADP(+)) 1)
- ZNF586 (zinc finger protein 586)
- NGRN (neugrin, neurite outgrowth associated)
- ELAC2 (elaC ribonuclease Z 2)
- CASP7 (caspase 7)
- TSEN2 (tRNA splicing endonuclease subunit 2)
- NCK1 (NCK adaptor protein 1)
- SLC35F2 (solute carrier family 35 member F2)
- LSM5 (LSM5 homolog, U6 small nuclear RNA and mRNA degradation associated)
- NUP93 (nucleoporin 93)
- EBNA1BP2 (EBNA1 binding protein 2)
- CDK4 (cyclin dependent kinase 4)
- CETN2 (centrin 2)
- NR2F6 (nuclear receptor subfamily 2 group F member 6)
- PHKG2 (phosphorylase kinase catalytic subunit gamma 2)
- ATP6V1H (ATPase H+ transporting V1 subunit H)
- ZC2HC1A (zinc finger C2HC-type containing 1A)
- DACT1 (dishevelled binding antagonist of beta catenin 1)
- HERPUD1 (homocysteine inducible ER protein with ubiquitin like domain 1)
- HSPA8 (heat shock protein family A (Hsp70) member 8)
- ANXA5 (annexin A5)
- CMPK1 (cytidine/uridine monophosphate kinase 1)
- PITPNM1 (phosphatidylinositol transfer protein membrane associated 1)
- BCAS2 (BCAS2 pre-mRNA processing factor)
- TCTN1 (tectonic family member 1)
- LSM6 (LSM6 homolog, U6 small nuclear RNA and mRNA degradation associated)
